GSE81193_3_v_2_irf3_mouse
Mus musculus (genes given as human orthologs), Harmonizome dataset RummaGEO Gene Perturbation Signatures

shluc+lps differentiated 3t3 l1 adipocytes passage 15 sample type control irf3 knockdown treated lps vs shirf3+lps differentiated 3t3 l1 adipocytes passage 15 sample type knockdown irf3 treated lps (RummaGEO, )

Study: GSE81193
Link: https://rummageo.com/term-search?q=GSE81193
Set type: gene perturbation
Association: gene-gene perturbation associations by differential expression of genes across RNA-seq samples from NCBI GEO
Measurement: gene expression by RNA-seq

Increased expression (475):
GJA1, SNX30, CLMP, GNAT2, UPRT, FLRT2, RECK, AKIRIN1, CCDC152, ARL6, LRRN4CL, OLFM4, CAMK1, RDH13, VCAM1, TRMT6, DTNA, PRKAG3, ABCC1, GOLGA3, ATP8B3, ATL1, CERS5, CMPK2, MTF2,
DHX57, NWD1, GPR153, IFI30, SLC44A2, EMILIN1, PAPOLA, NPTN, ATP11C, CPED1, SH3GL3, LRRC17, F7, VPS26C, BICD2, MAP2K1, STIP1, FAM20C, FNIP2, RHOA, YES1, COPS5, ANXA1, TXNL1, ZNRF1,
SEMA3C, ALDH1L2, PNPLA7, SPEG, VWF, THBD, SSTR5, TIGD4, PIK3R3, ACP3, SAE1, ANKFY1, LRRC42, NAB2, ASAH1, DR1, IL17RA, DEGS1, AHCYL2, RHOQ, CSGALNACT2, GOT2, FEZ1, FAM114A1, RCN1,
SESN1, HSPA12A, YPEL5, PYGB, RBPJ, MBNL3, FOXD1, TMEM150A, TMEFF1, MESD, MMP23B, PLD2, SLC20A2, S100A6, SETD7, ORAI2, RAB39B, DDB1, CARHSP1, DYNC1LI2, AHCYL1, DYRK1B, TBX15, RAB3GAP2, CCDC34,
MX1, COL18A1, STAT2, MLANA, TFF3, GJC2, C6orf141, CLIC1, PKIG, TIAM1, LYNX1, SRC, TAX1BP3, CPXM2, RBMS1, PPP4R1, SPG11, RAP2B, PTTG1IP, VPS18, CERS6, PLAT, ARSJ, ACOT7, SEC31A,
KARS1, SARS1, EXT1, HSPA4L, SQSTM1, PARP8, EREG, STX16, FKBP10, LYRM4, AKAP12, POFUT1, FBH1, LIPI, DOCK11, UBE2D2, IL7R, SH3D19, COL4A1, DACH2, UNC5B, PPFIBP1, CKAP4, ARHGEF3, TULP4,
TYMS, PTPN13, ATP10A, ALDH7A1, MYO5A, ATP6V1G1, CPE, PLIN3, IL12B, ITGB3, LAMB1, INHBA, FAM91A1, MTSS2, WFDC12, TRAPPC2, PGPEP1L, EMC3, MAOA, LY75, TMED3, OR51F1, IGFBP6, UBXN7, NTMT1,
TNFAIP2, HK1, RBFOX2, GADD45A, SEPTIN5, HSPA13, ARFGAP3, ARL5B, CORO1B, GLT8D1, MGAM, GGT5, LPAR4, SLC36A4, LRFN4, SLC7A3, POMK, DDX39A, USP8, SLC29A1, FAM171B, SENP8, EDEM1, SLC43A3, SYNGAP1,
ATP8B2, WASHC4, MICAL1, TOR3A, PRPS1, UBE2L6, ANK2, TASL, ADAMTSL5, SNAP29, SMIM5, VDAC2, SH3BP5, TMEM179B, GRIK2, RSRC1, COL3A1, PCK2, TUBB2A, EFNA3, CDC42EP3, ADD1, RHOC, OPTN, SLC44A1,
DENND2D, RAB31, SEMA6D, NPR3, SLC25A4, CCL24, DDHD2, SEC22B, LITAF, MLEC, PLAUR, RHEBL1, SCPEP1, PLPP2, LPGAT1, PCYOX1, GINM1, PLEKHA1, CPOX, CCDC136, SRP72, USP35, DLG4, MAP4K4, COL4A5,
ESYT2, SALL1, POGLUT3, NPY1R, ST6GALNAC4, EMP2, SDC2, TTC39C, KLF4, CTSK, LBH, APBB1IP, ADH7, RAB30, BCAT1, RILPL2, METRNL, ISG15, ACTR2, TROAP, ACAP2, TBL3, ANTXR2, NCEH1, RNF144A,
APOD, GPC1, POLR3B, RNF169, GPR155, MOB3A, PDPN, RAB27A, TEAD2, UBE2H, TEC, TUBA1A, SPTBN1, PRDM5, NDRG4, PPP2R1B, FGD3, ACOX3, FADS3, KLHL5, ARHGAP28, PLCD1, CALM3, EYA1, PDGFRB,
VASP, TMED8, ADAMTS4, CACNA2D1, ITGB2, MYH9, SERPINF1, RBM18, LAMP1, GLA, SEMA3A, SHC1, TTC39B, SOAT1, SLC41A3, CD74, TTC8, PLPP1, PPM1F, ENPP3, CD164, LRP6, DISP1, IFIT2, CTNNAL1,
ATP6AP2, FNDC3A, LGALS1, DCN, CDK14, CPT1C, STARD5, SLPI, UBP1, ANKRD1, WASHC2C, UAP1L1, SEPTIN6, PRMT2, MAP3K3, MMP14, PRAF2, DDAH2, SLC5A3, CSGALNACT1, RTN3, ICMT, DIPK1A, AFAP1, TPRKB,
RAB11FIP5, SLIT2, MBD2, TIMP1, AIDA, SLIT3, EMP3, GNL3L, APLP1, WDR13, IL6ST, MINPP1, CCDC9B, B4GALT5, GLT8D2, PDIA5, PTGFRN, PEBP1, RO60, FLNC, IGF2R, NAA15, CAPG, DYRK1A, MAN1A1,
MAP3K2, MMP13, HNRNPAB, SH3GLB1, SNTB2, MAPK11, PLA2G4A, PLXNA2, FGFR1, FGF10, S100A13, LANCL1, PPP1R9B, SLC22A2, B3GNT9, MAPK8IP1, IFT122, RPS24, LRP11, LDLRAP1, ZNF365, KIF3B, CYB5R3, MAP9, GTSF1,
SLF2, LRRC49, GALK2, CNDP2, METTL2A, SUMF1, SNX12, ALDH3B1, NEDD4, SVIL, BAALC, LIFR, SHISA4, FSTL4, HAVCR2, NOX3, TLR3, ATP5IF1, TFAM, KLF16, SPECC1L, ROCK1, PPP2R5C, ANXA3, HHIPL1,
OAZ2, PDXK, B4GALT1, HEPHL1, SAR1A, IFNGR2, LMO7, GOT1, DAAM1, SUGT1, COL5A2, JPT1, SLC7A6, ADAM17, AP3S1, CDH2, SPDL1, UGDH, SCARB2, MDH1, APOOL, ARHGEF2, RARG, BZW2, PBX1,
MXRA8, ABI3BP, LY6E, NQO1, PCOLCE, MSN, UBE2G1, CDKL2, ADAM15, DNASE1L1, DVL1, COL6A1, AQP3, MRGPRF, E2F8, KIF26A, KISS1, ZCCHC24, P2RX3, DDR2, CTSZ, ARAP1, ARL4C, RAB3IL1, ABCE1

Decreased expression (407):
C2CD2, UBXN2A, ADPRH, MAP3K1, CD48, MECP2, ATRN, NRG4, ID2, AARS1, GUCD1, IBSP, CGNL1, MAFF, TTLL12, UROD, SLC19A1, STK35, LEKR1, SCARB1, JMJD4, NUDT4, TAPT1, NEO1, PHKA2,
EXT2, SYDE2, CDO1, ATRNL1, TACR1, HSPA8, SLC46A1, CBR3, FKBP4, MRPL46, PTCH2, TFR2, ANGPT2, STAT5B, SPTBN5, CDK16, CYP2E1, PDPK1, G3BP2, GNPAT, FHL1, NT5C2, LGALS12, TCP11L2, PARP16,
PRADC1, NUDT7, ADCY5, PSMC4, TARBP1, PPA2, SYPL1, CD1D, SYNGR2, AGMO, IFI27L2, TMEM267, RBL2, LDAH, MICALL1, PIGM, TRIM56, TNK2, DDX21, ATP5PB, SLC25A51, PPARGC1A, MTTP, PANK1, GALNT15,
MCFD2, MYO18A, TMEM184B, USP40, CTSO, CALHM6, POP5, SLC25A46, FAM110C, ERAP1, UBXN4, PKD2L1, USF3, TP63, MTFR1L, JADE2, IRF3, G6PD, POLR2M, BTAF1, STAT3, GPR146, MPZL2, ZKSCAN1, KPNA6,
ATP5F1B, SLC19A2, EDNRA, RASL11A, ANKRD40, CD72, HYCC2, ORC3, NELFCD, HMBS, SAV1, HP, ATXN1L, JARID2, GADD45G, ZNRF3, PXMP4, FMO3, GPHN, RPS6KA1, TOB2, ETV3, NDUFB3, CAB39, DENND10,
BLVRA, BLTP3A, NLRC5, TOP1, ELAC2, PNISR, ACSM3, NAPSA, C2orf68, TUSC2, MAT2B, GPR108, ARHGAP32, ABHD5, POLR1B, HNRNPM, ARL6IP1, PLPBP, PSMD3, GZF1, PPARG, PHB2, UST, BOK, PTRHD1,
TRIM44, AQR, HJURP, SOX5, TRPC1, ADRM1, TGM2, TBC1D13, KLC2, COL11A2, GCK, ARPC1A, RAF1, PANK2, PSMB2, MFSD1, RICTOR, CP, NFIA, NBR1, SEPHS2, XRCC2, ACVR1B, ZBTB7B, GANAB,
SYN2, GCLC, PYGL, ATF4, UBN2, OIT3, ALPL, CTSC, MC5R, GPKOW, NRXN2, TRPC4AP, SLC1A5, C9orf72, SYNE2, DCAF7, KLHDC7A, NUDT19, HTRA3, PRKCSH, CDHR2, ZNF213, LIN7A, PCIF1, SNRNP200,
TCIM, FGF2, TUFM, EMC6, OGFR, MROH2A, FBXO9, TMEM183A, LRRC39, TCEANC, TEFM, GLRX5, CREBRF, NF2, SYS1, NOD1, ATP2A3, KLHL24, SLC9A6, UBE3B, TSKU, AKAP1, KIAA1191, ATOH7, GNAT3,
TAF5L, TATDN2, RALGAPB, ZDHHC6, KDM5C, REEP3, FOLH1, LRBA, MLYCD, DHX32, POLR1A, NFKBIA, PLPP5, NRIP1, TIMP4, TGFBRAP1, TXNL4A, ACACB, SSRP1, MPI, SELL, SMG5, NUP153, CHCHD6, CASP9,
CFDP1, KRT36, PSMC2, MRPL4, TMEM59, EPB41L5, CLPTM1, INSR, CBFB, SBF2, SH2B3, P2RX1, FMO2, PPM1G, ANKLE2, CYP4B1, RBM7, USP28, HACD2, LYG2, PEX11A, ELOA, CSNK1G3, KNOP1, CANT1,
TOR2A, LUC7L, ZDHHC9, SLC25A44, EFCAB14, DIS3L, HP1BP3, KYAT1, CAMKK2, SLC23A2, RTCA, MC2R, HDAC10, BMF, GPD2, TYSND1, COX6A1, AP3S2, BCL6, XBP1, AP1B1, PPP4C, CELA1, XPC, ATXN7L3B,
KDM7A, PUS10, LATS1, ACSS3, RCOR1, BSCL2, MRPL38, LRRC61, CLDN12, FOXO1, ERMP1, ENTPD5, ENPP6, GMPR, TMX1, AIFM1, ITIH4, PFKFB1, ELOVL3, MTARC2, SUOX, PEF1, FAM13A, SLC1A3, LBR,
SLC36A2, UAP1, LETM1, FCSK, CCNB3, ABCC3, CALR, SUMO3, EIF4G1, RETREG3, ANKEF1, ERLIN1, LRRC27, AACS, ERGIC1, URB1, FAM241A, FRAT2, GARIN5B, MTO1, MRPL3, NIPA2, IBTK, TBC1D2, PIM1,
SBNO1, MAPKAP1, GSR, HPCA, DCAF12, TRIM67, RNF128, PDE4B, MBD1, LMAN2, EXD2, PDK2, STEAP4, PIERCE2, PRPF8, ADAMTS15, MRPS26, MMGT1, FANCL, TPD52, RAD21, IFNGR1, STRADB, ASTN2, MMD,
SH2B2, ARHGAP19, MRAP, DHRS11, GNPTAB, MYH7B, MAN2B1, TENT4B, LPCAT3, RDH16, UBFD1, B3GALNT1, CES4A, GRSF1, LAPTM4B, TWF1, IGDCC3, C6orf89, DDI2, BIRC6, ZZEF1, CDK5RAP1, CYP2F1, HMOX2, IKZF2,
DOLPP1, ADORA1, IVNS1ABP, DICER1, TACC1, SIDT2, BAG2
